Set: floxuridine
Species: Homo sapiens
Database: Harmonizome dataset LINCS L1000 CMAP Chemical Perturbation Consensus Signatures
Set type: small molecule perturbation
Association: gene-small molecule associations by differential expression of gene following small molecule perturbation
Measurement: gene expression by L1000 assay

Increased expression (1):
CDKN1A

Decreased expression (1):
- PLK1 (polo like kinase 1)
